Gene set: LJP005 MCF7 3H-CP466722-0.12
Species: Homo sapiens
Database: Enrichr library LINCS L1000 Chem Pert
Set type: genes differentially expressed after treatment with a drug or compound
Resource: https://clue.io/

Up-regulated or higher (76):
- ACSL1 (acyl-CoA synthetase long chain family member 1)
- ADIRF (adipogenesis regulatory factor)
- AGR2 (anterior gradient 2, protein disulphide isomerase family member)
- AKAP12 (A-kinase anchoring protein 12)
- AKR1C1 (aldo-keto reductase family 1 member C1)
- APOD (apolipoprotein D)
- ASXL2 (ASXL transcriptional regulator 2)
- BMP2 (bone morphogenetic protein 2)
- CASP2 (caspase 2)
- CD59 (CD59 molecule (CD59 blood group))
- CEACAM5 (CEA cell adhesion molecule 5)
- CEACAM6 (CEA cell adhesion molecule 6)
- CFD (complement factor D)
- CHRDL1 (chordin like 1)
- CIAO3 (cytosolic iron-sulfur assembly component 3)
- CLU (clusterin)
- COL14A1 (collagen type XIV alpha 1 chain)
- COMP (cartilage oligomeric matrix protein)
- CRYBG1 (crystallin beta-gamma domain containing 1)
- CSGALNACT1 (chondroitin sulfate N-acetylgalactosaminyltransferase 1)
- CSTA (cystatin A)
- CYP1B1 (cytochrome P450 family 1 subfamily B member 1)
- EIF5A (eukaryotic translation initiation factor 5A)
- ELANE (elastase, neutrophil expressed)
- EPHA3 (EPH receptor A3)
- FABP4 (fatty acid binding protein 4)
- FBN1 (fibrillin 1)
- FXYD3 (FXYD domain containing ion transport regulator 3)
- FYN (FYN proto-oncogene, Src family tyrosine kinase)
- GALNT10 (polypeptide N-acetylgalactosaminyltransferase 10)
- GPRC5A (G protein-coupled receptor class C group 5 member A)
- GPX2 (glutathione peroxidase 2)
- HCCS (holocytochrome c synthase)
- HOXC6 (homeobox C6)
- IGF1R (insulin like growth factor 1 receptor)
- KCNN4 (potassium calcium-activated channel subfamily N member 4)
- KLF4 (KLF transcription factor 4)
- KRT15 (keratin 15)
- LAMA3 (laminin subunit alpha 3)
- LPL (lipoprotein lipase)
- LRP4 (LDL receptor related protein 4)
- LTBP1 (latent transforming growth factor beta binding protein 1)
- MAMLD1 (mastermind like domain containing 1)
- MGP (matrix Gla protein)
- MSMB (microseminoprotein beta)
- MT1M (metallothionein 1M)
- NDNF (neuron derived neurotrophic factor)
- NLRP2 (NLR family pyrin domain containing 2)
- NTRK2 (neurotrophic receptor tyrosine kinase 2)
- PCSK5 (proprotein convertase subtilisin/kexin type 5)
- PDCD4 (programmed cell death 4)
- PDK4 (pyruvate dehydrogenase kinase 4)
- PIR (pirin)
- PLPP3 (phospholipid phosphatase 3)
- PPARG (peroxisome proliferator activated receptor gamma)
- PTPRN2 (protein tyrosine phosphatase receptor type N2)
- RARRES1 (retinoic acid receptor responder 1)
- S100P (S100 calcium binding protein P)
- SEC22B (SEC22 homolog B, vesicle trafficking protein)
- SERPINB3 (serpin family B member 3)
- SFN (stratifin)
- SFRP4 (secreted frizzled related protein 4)
- SLC1A4 (solute carrier family 1 member 4)
- SLC26A2 (solute carrier family 26 member 2)
- SNAP25 (synaptosome associated protein 25)
- SORBS2 (sorbin and SH3 domain containing 2)
- SPINK1 (serine peptidase inhibitor Kazal type 1)
- SULT1C2 (sulfotransferase family 1C member 2)
- SYT1 (synaptotagmin 1)
- TCN1 (transcobalamin 1)
- TFF3 (trefoil factor 3)
- THBS4 (thrombospondin 4)
- TSPAN1 (tetraspanin 1)
- TSPAN8 (tetraspanin 8)
- VSNL1 (visinin like 1)
- ZNF423 (zinc finger protein 423)

Down-regulated or lower (49):
GUCY1B1, ATP5F1E, DUSP1, KAT6B, TPM4, ZFP36L1, CXCL9, PLEKHA5, LRIG1, ENPEP, ITM2A, IFITM3, PCCB, JMJD6, CD14, CPE, CKB, SCGB2A1, JUND, PFN2, MTRR, EGR1, PLOD2, CDC42BPA, GYG1,
RNF130, SCGB2A2, NXN, BEX4, MYH10, LOC100505650, ASPN, FAM162A, MMP9, GNAS, ASPH, CXCL10, COL4A5, NIBAN1, SERPINA1, ACTR3, TYROBP, TES, RNF167, TFPI2, NMU, SLC16A3, FOS, GUCY1A1
